Organism: Homo sapiens
Source: Harmonizome dataset Tahoe Therapeutics Tahoe 100M Perturbation Atlas
Set type: drug perturbation
Association: gene-drug perturbation associations by differential expression of gene following drug perturbation
Measurement: gene expression by RNA-seq

Increased expression (100):
- ABL2 (ABL proto-oncogene 2, non-receptor tyrosine kinase)
- FRMD6 (FERM domain containing 6)
- EEF2 (eukaryotic translation elongation factor 2)
- HDAC9 (histone deacetylase 9)
- MCTP1 (multiple C2 and transmembrane domain containing 1)
- SAMD4A (sterile alpha motif domain containing 4A)
- HSPA5 (heat shock protein family A (Hsp70) member 5)
- INTS6 (integrator complex subunit 6)
- HIVEP2 (HIVEP zinc finger 2)
- HSP90B1 (heat shock protein 90 beta family member 1)
- CALU (calumenin)
- UBC (ubiquitin C)
- NPM1 (nucleophosmin 1)
- RPS27A (ribosomal protein S27a)
- MCL1 (MCL1 apoptosis regulator, BCL2 family member)
- ZSWIM6 (zinc finger SWIM-type containing 6)
- FRMD4A (FERM domain containing 4A)
- SEMA3A (semaphorin 3A)
- FKBP15 (FKBP prolyl isomerase family member 15)
- HSPA9 (heat shock protein family A (Hsp70) member 9)
- SFPQ (splicing factor proline and glutamine rich)
- EXT1 (exostosin glycosyltransferase 1)
- RAB7A (RAB7A, member RAS oncogene family)
- SGMS2 (sphingomyelin synthase 2)
- RCOR1 (REST corepressor 1)
- ASAP1 (ArfGAP with SH3 domain, ankyrin repeat and PH domain 1)
- SETX (senataxin)
- ZFAND3 (zinc finger AN1-type containing 3)
- MDM2 (MDM2 proto-oncogene)
- EIF1 (eukaryotic translation initiation factor 1)
- FNDC3B (fibronectin type III domain containing 3B)
- GPATCH2L (G-patch domain containing 2 like)
- AGO2 (argonaute RISC catalytic component 2)
- TPT1 (tumor protein, translationally-controlled 1)
- EIF2S2 (eukaryotic translation initiation factor 2 subunit beta)
- HERC4 (HECT and RLD domain containing E3 ubiquitin protein ligase 4)
- CAPRIN2 (caprin family member 2)
- VPS13B (vacuolar protein sorting 13 homolog B)
- CTNNA1 (catenin alpha 1)
- HSP90AB1 (heat shock protein 90 alpha family class B member 1)
- NAP1L1 (nucleosome assembly protein 1 like 1)
- UBR5 (ubiquitin protein ligase E3 component n-recognin 5)
- USP34 (ubiquitin specific peptidase 34)
- CREB5 (cAMP responsive element binding protein 5)
- GDI2 (GDP dissociation inhibitor 2)
- RTN4 (reticulon 4)
- PRELID2 (PRELI domain containing 2)
- JMJD1C (jumonji domain containing 1C)
- NAV3 (neuron navigator 3)
- SP100 (SP100 nuclear body protein)
- CSNK1A1 (casein kinase 1 alpha 1)
- ZCCHC7 (zinc finger CCHC-type containing 7)
- FMNL2 (formin like 2)
- USP9X (ubiquitin specific peptidase 9 X-linked)
- ARB2A (ARB2 cotranscriptional regulator A)
- PPFIA1 (PPFI scaffold protein A1)
- ASAP2 (ArfGAP with SH3 domain, ankyrin repeat and PH domain 2)
- PUM1 (pumilio RNA binding family member 1)
- AHI1 (Abelson helper integration site 1)
- ENO2 (enolase 2)
- DSCAM (DS cell adhesion molecule)
- TAX1BP1 (Tax1 binding protein 1)
- ASXL1 (ASXL transcriptional regulator 1)
- NFAT5 (nuclear factor of activated T cells 5)
- RPL7 (ribosomal protein L7)
- ERBIN (erbb2 interacting protein)
- ASNS (asparagine synthetase (glutamine-hydrolyzing))
- SEC31A (SEC31 homolog A, COPII component)
- SIPA1L1 (signal induced proliferation associated 1 like 1)
- VMP1 (vacuole membrane protein 1)
- SPTAN1 (spectrin alpha, non-erythrocytic 1)
- PCBP2 (poly(rC) binding protein 2)
- RPL7A (ribosomal protein L7a)
- WNT2B (Wnt family member 2B)
- KDM3A (lysine demethylase 3A)
- N4BP2L2 (NEDD4 binding protein 2 like 2)
- ZEB1 (zinc finger E-box binding homeobox 1)
- MKLN1 (muskelin 1)
- FNIP1 (folliculin interacting protein 1)
- MIB1 (MIB E3 ubiquitin protein ligase 1)
- WSB1 (WD repeat and SOCS box containing 1)
- APLP2 (amyloid beta precursor like protein 2)
- IMMP2L (inner mitochondrial membrane peptidase subunit 2)
- RABGEF1 (RAB guanine nucleotide exchange factor 1)
- ETS1 (ETS proto-oncogene 1, transcription factor)
- TM9SF3 (transmembrane 9 superfamily member 3)
- TUT7 (terminal uridylyl transferase 7)
- GBE1 (1,4-alpha-glucan branching enzyme 1)
- MYL12A (myosin light chain 12A)
- RPS12 (ribosomal protein S12)
- SRRM2 (serine/arginine repetitive matrix 2)
- COPA (coat protein complex I subunit alpha)
- ZNF800 (zinc finger protein 800)
- NABP1 (nucleic acid binding protein 1)
- GIGYF2 (GRB10 interacting GYF protein 2)
- KDM5C (lysine demethylase 5C)
- CCNY (cyclin Y)
- RALGAPA2 (Ral GTPase activating protein catalytic subunit alpha 2)
- ITPR2 (inositol 1,4,5-trisphosphate receptor type 2)
- CAMTA1 (calmodulin binding transcription activator 1)

Decreased expression (100):
MT2A, RPS6, DLC1, RPLP1, FLNB, SERPINE1, RPL35A, TTR, SMURF2, HNRNPA2B1, C2CD2, TXNRD1, PFN1, AKAP12, RBPJ, RPL3, RPL23, HSPD1, HSP90AA1, POTEF, MTAP, MATR3, PKM, BNC2, RPL35,
RPS2, RPS21, HNRNPU, MKI67, HMGA1, STAT1, S100A2, IFI16, DDAH1, G0S2, PDIA3, KRR1, DHX9, PRKDC, AHNAK, CALD1, YBX1, MAP4K5, SUPT16H, ANTXR2, RPL19, HNRNPD, CAPN2, YWHAZ, FHIT,
PTMA, ADAMTS6, DIAPH2, CCND2, MYH9, PNPT1, RAB3IP, RPS26, SAMD12, PGK1, LAMB3, EIF2AK2, EIF3E, RPL5, MAP4, HNRNPK, RPLP2, AXL, BHLHE40, ITPR1, TFDP2, PAWR, TRIO, RPS27, PAICS,
PPP1R9A, PHLDA1, PA2G4, FOSL1, NUDC, S100A6, DST, LDHB, ADAMTSL1, CDCP1, SLMAP, RPL36, RPS19, CACNA2D1, NUDCD1, ISG15, KPNB1, CDK6, SUPT3H, CD274, RPL8, GART, TRIM56, RPS14, ZNF121

Gene set: Ropivacaine (hydrochloride monohydrate)_RKO
Ropivacaine (hydrochloride monohydrate) perturbation in RKO cell line (Tahoe Therapeutics)
